Organism: Homo sapiens
Source: Enrichr library LINCS L1000 Chem Pert
Set type: genes differentially expressed after treatment with a drug or compound
Resource: https://clue.io/

Up-regulated or higher (106):
- ABCD3 (ATP binding cassette subfamily D member 3)
- ACADL (acyl-CoA dehydrogenase long chain)
- ACSF2 (acyl-CoA synthetase family member 2)
- ADGRG1 (adhesion G protein-coupled receptor G1)
- AFF1 (ALF transcription elongation factor 1)
- AFP (alpha fetoprotein)
- AGO2 (argonaute RISC catalytic component 2)
- AHCYL2 (adenosylhomocysteinase like 2)
- ALDH7A1 (aldehyde dehydrogenase 7 family member A1)
- ALDOA (aldolase, fructose-bisphosphate A)
- ALMS1 (ALMS1 centrosome and basal body associated protein)
- AP1S1 (adaptor related protein complex 1 subunit sigma 1)
- APOBEC3A (apolipoprotein B mRNA editing enzyme catalytic subunit 3A)
- AQP7 (aquaporin 7)
- ARHGAP6 (Rho GTPase activating protein 6)
- ARHGDIA (Rho GDP dissociation inhibitor alpha)
- ARID5B (AT-rich interaction domain 5B)
- ARTN (artemin)
- ASIC2 (acid sensing ion channel subunit 2)
- ATP1A1 (ATPase Na+/K+ transporting subunit alpha 1)
- ATP2B2 (ATPase plasma membrane Ca2+ transporting 2)
- ATP5F1D (ATP synthase F1 subunit delta)
- ATP9A (ATPase phospholipid transporting 9A)
- ATXN10 (ataxin 10)
- BTF3P11 (basic transcription factor 3 pseudogene 11)
- C11orf71 (chromosome 11 open reading frame 71)
- CACFD1 (calcium channel flower domain containing 1)
- CACNA1I (calcium voltage-gated channel subunit alpha1 I)
- CALY (calcyon neuron specific vesicular protein)
- CD44 (CD44 molecule (IN blood group))
- CD80 (CD80 molecule)
- CDC42EP4 (CDC42 effector protein 4)
- CDKN1A (cyclin dependent kinase inhibitor 1A)
- CEP72 (centrosomal protein 72)
- CERS4 (ceramide synthase 4)
- CHCHD7 (coiled-coil-helix-coiled-coil-helix domain containing 7)
- CHMP4A (charged multivesicular body protein 4A)
- CHP2 (calcineurin like EF-hand protein 2)
- CKB (creatine kinase B)
- CLCNKB (chloride voltage-gated channel Kb)
- CLEC16A (C-type lectin domain containing 16A)
- COL4A3 (collagen type IV alpha 3 chain)
- CSF2RA (colony stimulating factor 2 receptor subunit alpha)
- DBP (D-box binding PAR bZIP transcription factor)
- DDX28 (DEAD-box helicase 28)
- DHRS7 (dehydrogenase/reductase 7)
- DKFZP434A062 (uncharacterized LOC26102)
- ECH1 (enoyl-CoA hydratase 1)
- EIF1AX (eukaryotic translation initiation factor 1A X-linked)
- EIF3K (eukaryotic translation initiation factor 3 subunit K)
- EPB41L3 (erythrocyte membrane protein band 4.1 like 3)
- GJB3 (gap junction protein beta 3)
- GUF1 (GTP binding elongation factor GUF1)
- HR44
- HSPA8 (heat shock protein family A (Hsp70) member 8)
- HTRA1 (HtrA serine peptidase 1)
- IL6ST (interleukin 6 cytokine family signal transducer)
- IPO7 (importin 7)
- ITGA8 (integrin subunit alpha 8)
- KLRC3 (killer cell lectin like receptor C3)
- LAMB4 (laminin subunit beta 4)
- LHCGR (luteinizing hormone/choriogonadotropin receptor)
- LILRA6 (leukocyte immunoglobulin like receptor A6)
- MAN2B1 (mannosidase alpha class 2B member 1)
- MAP2K2 (mitogen-activated protein kinase kinase 2)
- MAP7D1 (MAP7 domain containing 1)
- MIF (macrophage migration inhibitory factor)
- NALF2 (NALCN channel auxiliary factor 2)
- NAP1L1 (nucleosome assembly protein 1 like 1)
- NFIB (nuclear factor I B)
- NOS3 (nitric oxide synthase 3)
- NPAS2 (neuronal PAS domain protein 2)
- NR4A3 (nuclear receptor subfamily 4 group A member 3)
- NRSN2 (neurensin 2)
- NRTN (neurturin)
- OPLAH (5-oxoprolinase, ATP-hydrolysing)
- OPRM1 (opioid receptor mu 1)
- OR10J1 (olfactory receptor family 10 subfamily J member 1)
- PGRMC1 (progesterone receptor membrane component 1)
- PLXNB2 (plexin B2)
- PPIL2 (peptidylprolyl isomerase like 2)
- PPP1R7 (protein phosphatase 1 regulatory subunit 7)
- PRCP (prolylcarboxypeptidase)
- PROM1 (prominin 1)
- PSIP1 (PC4 and SRSF1 interacting protein 1)
- PTMA (prothymosin alpha)
- PTPRF (protein tyrosine phosphatase receptor type F)
- PYGL (glycogen phosphorylase L)
- RASA1 (RAS p21 protein activator 1)
- RFX1 (regulatory factor X1)
- RNF19A (ring finger protein 19A, RBR E3 ubiquitin protein ligase)
- RTN3 (reticulon 3)
- SLC26A1 (solute carrier family 26 member 1)
- SMNDC1 (survival motor neuron domain containing 1)
- SMYD3 (SET and MYND domain containing 3)
- SYTL2 (synaptotagmin like 2)
- TALDO1 (transaldolase 1)
- TANC2 (tetratricopeptide repeat, ankyrin repeat and coiled-coil containing 2)
- TARBP1 (tRNA guanosine 2 -O-methyltransferase TARBP1)
- TEDC2 (tubulin epsilon and delta complex 2)
- TJAP1 (tight junction associated protein 1)
- TMEM156 (transmembrane protein 156)
- TMT1A (thiol methyltransferase 1A)
- TRAM2 (translocation associated membrane protein 2)
- UBQLN2 (ubiquilin 2)
- WASHC3 (WASH complex subunit 3)

Down-regulated or lower (84):
- ABCB6 (ATP binding cassette subfamily B member 6 (LAN blood group))
- ACTL7A (actin like 7A)
- AHNAK (AHNAK nucleoprotein)
- ANK1 (ankyrin 1)
- APRT (adenine phosphoribosyltransferase)
- ARID4B (AT-rich interaction domain 4B)
- ASB4 (ankyrin repeat and SOCS box containing 4)
- ASF1A (anti-silencing function 1A histone chaperone)
- ASGR1 (asialoglycoprotein receptor 1)
- ATRX (ATRX chromatin remodeler)
- ATXN7L1 (ataxin 7 like 1)
- BABAM2 (BRISC and BRCA1 A complex member 2)
- BFAR (bifunctional apoptosis regulator)
- BLNK (B cell linker)
- BLOC1S1 (biogenesis of lysosomal organelles complex 1 subunit 1)
- C1orf50 (chromosome 1 open reading frame 50)
- C3AR1 (complement C3a receptor 1)
- CACYBP (calcyclin binding protein)
- CAP1 (cyclase associated actin cytoskeleton regulatory protein 1)
- CARD8 (caspase recruitment domain family member 8)
- CCNA1 (cyclin A1)
- CDC25B (cell division cycle 25B)
- CLDN11 (claudin 11)
- CNPPD1 (cyclin Pas1/PHO80 domain containing 1)
- CREB3L1 (cAMP responsive element binding protein 3 like 1)
- CRELD1 (CRELD disulfide isomerase 1)
- CSNK1A1 (casein kinase 1 alpha 1)
- CTDSPL (CTD small phosphatase like)
- CYP2C9 (cytochrome P450 family 2 subfamily C member 9)
- DCAF8 (DDB1 and CUL4 associated factor 8)
- DDR1 (discoidin domain receptor tyrosine kinase 1)
- DDX3X (DEAD-box helicase 3 X-linked)
- DIAPH1 (diaphanous related formin 1)
- DIMT1 (DIM1 rRNA methyltransferase and ribosome maturation factor)
- DOCK1 (dedicator of cytokinesis 1)
- DPP3 (dipeptidyl peptidase 3)
- DYRK2 (dual specificity tyrosine phosphorylation regulated kinase 2)
- ELK4 (ETS transcription factor ELK4)
- EPRS1 (glutamyl-prolyl-tRNA synthetase 1)
- FAM149A (family with sequence similarity 149 member A)
- FXYD5 (FXYD domain containing ion transport regulator 5)
- GAP43 (growth associated protein 43)
- GNAS (GNAS complex locus)
- GNAT1 (G protein subunit alpha transducin 1)
- GYG2 (glycogenin 2)
- H3C12 (H3 clustered histone 12)
- HEBP1 (heme binding protein 1)
- HOMER2 (homer scaffold protein 2)
- ICAM3 (intercellular adhesion molecule 3)
- IGFBP1 (insulin like growth factor binding protein 1)
- IL16 (interleukin 16)
- ISL1 (ISL LIM homeobox 1)
- KRT31 (keratin 31)
- LHX2 (LIM homeobox 2)
- LINC00588 (long independently transcribed non-coding RNA 588)
- LPGAT1 (lysophosphatidylglycerol acyltransferase 1)
- LYRM1 (LYR motif containing 1)
- MAMLD1 (mastermind like domain containing 1)
- MAP1LC3C (microtubule associated protein 1 light chain 3 gamma)
- MAPKAPK2 (MAPK activated protein kinase 2)
- MROH9 (maestro heat like repeat family member 9)
- MYRF (myelin regulatory factor)
- NOP14-AS1 (NOP14 antisense RNA 1)
- OSGIN1 (oxidative stress induced growth inhibitor 1)
- PHGDH (phosphoglycerate dehydrogenase)
- PSME2 (proteasome activator subunit 2)
- RASGRP2 (RAS guanyl releasing protein 2)
- RFX5 (regulatory factor X5)
- SND1-IT1 (SND1 intronic transcript 1)
- SPR (sepiapterin reductase)
- SQSTM1 (sequestosome 1)
- STAT3 (signal transducer and activator of transcription 3)
- TAF4 (TATA-box binding protein associated factor 4)
- TAPBPL (TAP binding protein like)
- TEX10 (testis expressed 10)
- TIMELESS (timeless circadian regulator)
- TUBB6 (tubulin beta 6 class V)
- VIPAS39 (VPS33B interacting protein, apical-basolateral polarity regulator, spe-39 homolog)
- ZNF783 (zinc finger protein 783)
- ZNF787 (zinc finger protein 787)
- ZNF79 (zinc finger protein 79)
- ZNHIT2 (zinc finger HIT-type containing 2)
- ZNHIT3 (zinc finger HIT-type containing 3)
- ZNHIT6 (zinc finger HIT-type containing 6)

Gene list: CPC006 RKO 6H-BRD-K15563106-177.600006104
